Organism: Mus musculus
Source: Enrichr library Gene Perturbations from GEO
Set type: genes differentially expressed after knockdown, knockout, mutation or overexpression of the named gene
Resource: http://www.ncbi.nlm.nih.gov/geo/

Up-regulated or higher (341):
S100a10, Rrm2, Snrpd2, Dynlt1a, Magoh, Rexo2, Erg28, Ccl4, Sdf4, C1qbp, H2-T23, Srsf1, LOC381765, Psmc4, Pfn1, Gata3, Irf8, Hsp90ab1, Pcna, Slc25a5, Snx3, Pgk1, Pcbp1, Cox5a, Alyref2,
Tuba4a, Psma6, Atp5f1a, Psma3, Sptssa, Sap30, Pgam1, Polr2l, LOC665506, Tpi1, Vps29, Atad3a, GM20253, Rbbp7, Uqcrb, Tnfrsf18, Hilpda, Slfn2, Atp5mc3, Taf9-ps, Ppp1ca, Il21, Fkbp3, Adat2, Abhd17b,
Ddt, Spp1, Nt5c, Pebp1, Fam162a, Chchd2, Eno1b, Ifng, Ddx39a, Hint1, Hspd1, Ndufb4c, Slco4a1, Ssrp1, Srsf7, Nkg7, Timm8b, Sh3bgrl3, Ptges3, Tomm5, Mcm4, Ndufb7, Ubl3, Egln3, Phb1,
Dek, Timm8a1, Glrx5, Galk1, Nip7, Tipin, Tex30, Bsg, Arpc5, Mcm7, Snrpa1, Serpine1, Wdr3, Eef1e1, Mrto4, Il3, S100a6, Tmsb4x, Fh1, Cd200, Spcs3, Batf3, Csf2, Srsf2, Pomp,
Fen1, Nhp2, Snrpd3, Acsl5, Snrpd1, Mcm5, LOC100503721, Gm19579, Rap1b, Hnrnpk, Gapdh, Lgals3, Clns1a, Nptn, Hprt1, Tmem147, GM3601, Ppa1, Cnbp, Nme1, Pnp, Aldh9a1, Ak2, Arln, Gimap4,
Syce2, Tuba1b, Atp1b3, Txn1, Uba2, Timm17a, Rdx, Ctsz, Psmb5, Fmc1, Myc, Rsl1d1, Tspan6, Pgp, Oaz1, Dennd11, Lcp2, Nutf2, Dkc1, Mrpl20, Cct3, Ybx3, Lbr, Inhba, Acat2,
Ccdc184, Atp5f1b, Fbl, Cycs, Mif, Fabp5, Eif5a, Uqcrc1, Tnfrsf4, Gm16374, Prmt1, Ranbp1, Rbmxl1, Nop56, Cox7a2, Cct5, Ifi47, Gm2710, Dut, Uqcr11, Romo1, Calr, Rpl27, Nop58, Ube2e1,
Rbm3, Stmn1, Rbbp4, Gzmb, Apex1, Skp1, Anp32e, Uqcrfs1, Cyba, Cct7, Rraga, Hnrnpab, Ndufv3, Dnajc15, Psmd6, Cd83, Gmnn, Set, Sh2d1a, Coro1a, Cct6a, Ctla4, Snx2, Psmb8, H2ac23,
Dynll1, Myl6, 1110059E24Rik, Nsun2, Amd1, Erh, Emp3, Psmb10, U2af1, Eif2s1, Penk, Atp5pf, Tgm2, Psmb2, Capza2, Gm13430, Mdh2, Nup85, Mybbp1a, Oaz1-ps, Taldo1, Chchd1, Psma4, Pin1, Cstb,
Psme2, Hat1, Ppia, Prdx1, Tkt, Ywhab, Btla, Scd2, Serpina3g, Gtf2e2, Sfxn1, Atf3, Sdhb, Rps27l, Tgtp1, Gnl3, Ckb, Mt1, H2az1, Mt2, Cacybp, Chchd4, H3f5, Srsf3, Snu13,
Lgals7, Tomm6, Atp5me, Snrnp40, Sdf2l1, Gpx1, Wipf1, Polr2k, Cox4i1, S100a4, Lyar, Ndufb6, Ptma, Ccl3, Efhd2, Slc2a3, Psme1, Srsf9, Lta, Capg, Mrpl12, Ifitm3, Egr2, Cd9, Ppp1cb,
Idi1, Il9, Gsn, Ndufa9, Srm, Ppid, B3gnt2, Hmgb1, Timm13, Pclaf, Coxfa4, Dbi, Rnf19b, Naa20, Ltb, Jund, Lat, Hsp90aa1, Gm10221, Sub1, Psma5, Stx11, Tfdp1, Ugt1a10, Igtp,
Aprt, Psma7, Ywhah, Gm6788, Mcm6, Nop10, Ndufa12, Pgd, Crabp2, Gm9790, Cyc1, Tuba1a, Psmb4, Ndufs6, Prps1, Hnrnpa2b1, Eif4a1, Ran, Ndfip1, Kpna2, Psmb3, Prelid2, Snrpb, Grp, Ybx1,
Actb, Psmc3, Calm1, Bcap31, Psma2, Cdkn1a, Il13, Ldha, Dpy30, Timm10, Emg1, Rpa1, Cox5b, Psmd14, Suclg1, Bnip3

Down-regulated or lower (259):
Fth1, Sra1, Vim, Gabarap, Rpl23a, Gnpda2, Tmem256, Psenen, Bach2, Cytip, B2m, Pcbp2, GM2397, Tmem263, Copb2, Gramd1a, Mfhas1, Dusp11, Cdkn2d, Odc1, Rabggtb, Rpl36a, Serpinb6b, Ero1a, Chmp4b,
Snhg1, Cldn25, Snhg12, GM19558, Uqcrh, Zfp52, Il7r, Kdelr1, Rpl6, Ypel3, Nfkbia, Coxfa4l3, Nop53, Snhg8, Naca, Selenop, Surf4, Selenoh, Tbrg1, 2410006H16Rik, Actg1, Gm12508, Tg, E430024C06RIK, Gimap1,
Hk2, Lpxn, Rpl10a, Arid5a, Gm10269, Bhlhe40, Eef1b2, Sec23a, 1110038B12Rik, Selenow, Vkorc1, Ccr7, Gas5, Il17a, Serp1, Ndufa13, Glud1, Tmem131, Smim3, Slc15a3, Vps28, Ubb-ps, Uba52, Flot1, Cndp2,
Gm5643, Ly6e, Atp5f1d, Rplp1, Ftl2-ps, Crbn, Wdr1, Pdpn, Atp10d, Nrn1, Ubald2, Gnai2, Traf1, Calu, Gem, Trav9d-3, Ddit4, LOC100044627, Hif1a, Rpl37a, Ranbp9, Rabac1, Cd53, Prdx5, Man1a,
Rps15, Immp1l, Glod4, Sar1a, Snrnp27, Rpl18, Ostc, Smox, Klrc1, Paip2, Uimc1, Emb, Tmem123, Rnaset2b, Ssr3, Eif4a2, Lum, Park7, H2-K1, Dap, Ramp3, Hmgn1, Zfand6, Rac2, Malat1,
Sfr1, Tmed9, Rtraf, Mdfic, Pold4, Rps26, Copb1, Birc2, Mpc1, Eif3f, Eif1, Ctss, Golga7, Clk1, H2-T11-ps, Tbca, Aimp1, Ly6a, Chp1, Il2rg, Cox7a2l, Gm10709, Hnrnpul1, Socs3, Cd28,
Saraf, BC094435, Atf4, AW112010, Pabpc1, Btg1, Crispld2, Txnip, Ftl1, Npc2, Rps14, Kdelr2, Sec22b, Samhd1, Ly6c1, Prr13, Wnk1, Rps23, Tnip1, Tceal9, Timp1, Gpx4, Eef2, Gdi2, H2-D1,
Ppp1cc, Rpl18a, 3930401B19Rik, Selenos, Gm10335, Rpl31-ps12, Tubb5, Gabarapl1, Klhl6, Adprm, Myl12b, Procr, Ccni, Ifi27l2a, Tspan13, Rpl22l1, Sdf2, Prdx2, LOC100503055, Crip1, Pde3b, H2-L, Rps27rt, Sh3glb1, Zfp622,
Selplg, 1200015M12Rik, Snhg6, Eif3a, Ccnd2, Rhog, Aco2, Tubb2b, Cd5, Rps7, Ermn, Gpr65, Cyfip2, Ube2d3, Trp53inp1, Krtcap2, Gm12481, Dgat1, Eif4ebp1, Fyb1, Satb1, Acadl, Ndufa6, Nsa2, Gatm,
Itm2c, Rpl17, Sat1, Stk17b, Tmed3, Rnh1, Perp, Igfbp7, Zkscan17, Rpl4, Cnn2, Fau, Fos, Rpl28, Asnsd1, Cope, Dazap2, Gpr18, Tspo, A130040M12Rik, Rpl24, Dusp2, Rpl17-ps10, Rpl23, Ube2c,
Rpl22, Arf1, Itm2b, Sec13, Rps5, Zfas1, Icos, Ttc39c, Rhoq

Gene set: Sgk1 KO mouse GSE43956 sample 1536
Study: GSE43956
